Supplemental, PMC5806489 (Tablesupplemental)
Homo sapiens, Enrichr library Table Mining of CRISPR Studies

Study: PMC5806489
Set type: hits from tables of published CRISPR screens

Genes (139):
- ALX1 (ALX homeobox 1)
- ANP32A (acidic nuclear phosphoprotein 32 family member A)
- ARID1B (AT-rich interaction domain 1B)
- ARID2 (AT-rich interaction domain 2)
- BARHL2 (BarH like homeobox 2)
- BARX1 (BARX homeobox 1)
- BARX2 (BARX homeobox 2)
- BCL2L11 (BCL2 like 11)
- BCOR (BCL6 corepressor)
- BDNF (brain derived neurotrophic factor)
- BHLHE22 (basic helix-loop-helix family member e22)
- BHLHE23 (basic helix-loop-helix family member e23)
- BSX (brain specific homeobox)
- CCND1 (cyclin D1)
- CDK13 (cyclin dependent kinase 13)
- CFL1 (cofilin 1)
- CYP1B1 (cytochrome P450 family 1 subfamily B member 1)
- CYP26A1 (cytochrome P450 family 26 subfamily A member 1)
- DDIT3 (DNA damage inducible transcript 3)
- DMRTA2 (DMRT like family A2)
- DPF3 (double PHD fingers 3)
- EBF1 (EBF transcription factor 1)
- EBF3 (EBF transcription factor 3)
- EGR3 (early growth response 3)
- EMX1 (empty spiracles homeobox 1)
- EMX2 (empty spiracles homeobox 2)
- EVX2 (even-skipped homeobox 2)
- FERD3L (Fer3 like bHLH transcription factor)
- FEV (FEV transcription factor, ETS family member)
- FEZF1 (FEZ family zinc finger 1)
- FEZF2 (FEZ family zinc finger 2)
- FGFR2 (fibroblast growth factor receptor 2)
- FOSL2 (FOS like 2, AP-1 transcription factor subunit)
- FOXA1 (forkhead box A1)
- FOXA2 (forkhead box A2)
- FOXD1 (forkhead box D1)
- FOXD2 (forkhead box D2)
- FOXD3 (forkhead box D3)
- FOXL2 (forkhead box L2)
- FOXO1 (forkhead box O1)
- FZD1 (frizzled class receptor 1)
- GAD2 (glutamate decarboxylase 2)
- GADD45G (growth arrest and DNA damage inducible gamma)
- GATA3 (GATA binding protein 3)
- GATA4 (GATA binding protein 4)
- GBX2 (gastrulation brain homeobox 2)
- GSC (goosecoid homeobox)
- GSX1 (GS homeobox 1)
- GSX2 (GS homeobox 2)
- H1-0 (H1.0 linker histone)
- HAND2 (heart and neural crest derivatives expressed 2)
- HELT (helt bHLH transcription factor)
- HEXIM1 (HEXIM P-TEFb complex subunit 1)
- HIC1 (HIC ZBTB transcriptional repressor 1)
- HMX2 (H6 family homeobox 2)
- HMX3 (H6 family homeobox 3)
- HPSE2 (heparanase 2 (inactive))
- ID1 (inhibitor of DNA binding 1)
- IER5L (immediate early response 5 like)
- IGF2BP3 (insulin like growth factor 2 mRNA binding protein 3)
- ISL1 (ISL LIM homeobox 1)
- LEF1 (lymphoid enhancer binding factor 1)
- LHX4 (LIM homeobox 4)
- LHX5 (LIM homeobox 5)
- LHX6 (LIM homeobox 6)
- LHX9 (LIM homeobox 9)
- LIN28A (lin-28 RNA binding posttranscriptional regulator A)
- MAB21L1 (mab-21 like 1)
- MAFA (MAF bZIP transcription factor A)
- MBD6 (methyl-CpG binding domain protein 6)
- MEIS1 (Meis homeobox 1)
- MIDN (midnolin)
- MNX1 (motor neuron and pancreas homeobox 1)
- NCOA2 (nuclear receptor coactivator 2)
- NEUROD2 (neuronal differentiation 2)
- NEUROG3 (neurogenin 3)
- NFIC (nuclear factor I C)
- NPAS3 (neuronal PAS domain protein 3)
- NR2E1 (nuclear receptor subfamily 2 group E member 1)
- NR3C1 (nuclear receptor subfamily 3 group C member 1)
- NXPH1 (neurexophilin 1)
- OLIG2 (oligodendrocyte transcription factor 2)
- OLIG3 (oligodendrocyte transcription factor 3)
- ONECUT1 (one cut homeobox 1)
- ONECUT2 (one cut homeobox 2)
- ONECUT3 (one cut homeobox 3)
- OSR1 (odd-skipped related transcription factor 1)
- OSR2 (odd-skipped related transciption factor 2)
- OTX2 (orthodenticle homeobox 2)
- PAX5 (paired box 5)
- PDGFRA (platelet derived growth factor receptor alpha)
- PDX1 (pancreatic and duodenal homeobox 1)
- PITX1 (paired like homeodomain 1)
- PITX2 (paired like homeodomain 2)
- POU3F1 (POU class 3 homeobox 1)
- POU4F1 (POU class 4 homeobox 1)
- POU4F2 (POU class 4 homeobox 2)
- POU4F3 (POU class 4 homeobox 3)
- PPP1R9B (protein phosphatase 1 regulatory subunit 9B)
- PRDM13 (PR/SET domain 13)
- PRDM14 (PR/SET domain 14)
- PRDM16 (PR/SET domain 16)
- PTF1A (pancreas associated transcription factor 1a)
- RAP2B (RAP2B, member of RAS oncogene family)
- RBPMS (RNA binding protein, mRNA processing factor)
- RRS1 (regulator of ribosome synthesis 1)
- RSRC1 (arginine and serine rich coiled-coil 1)
- SETD5 (SET domain containing 5)
- SGMS1 (sphingomyelin synthase 1)
- SHC1 (SHC adaptor protein 1)
- SHOX2 (SHOX homeobox 2)
- SLC32A1 (solute carrier family 32 member 1)
- SMAD7 (SMAD family member 7)
- SOX14 (SRY-box transcription factor 14)
- SOX2 (SRY-box transcription factor 2)
- SP9 (Sp9 transcription factor)
- SPEN (spen family transcriptional repressor)
- SPRY2 (sprouty RTK signaling antagonist 2)
- TAL1 (TAL bHLH transcription factor 1, erythroid differentiation factor)
- TBX1 (T-box transcription factor 1)
- TBX15 (T-box transcription factor 15)
- TBX18 (T-box transcription factor 18)
- TBX20 (T-box transcription factor 20)
- TBX4 (T-box transcription factor 4)
- TCF21 (transcription factor 21)
- TLX1 (T cell leukemia homeobox 1)
- TMEM59L (transmembrane protein 59 like)
- TNRC18 (trinucleotide repeat containing 18)
- UBTF (upstream binding transcription factor)
- UNCX (UNC homeobox)
- VAX2 (ventral anterior homeobox 2)
- VGF (VGF nerve growth factor inducible)
- VSX2 (visual system homeobox 2)
- WNT1 (Wnt family member 1)
- WNT10B (Wnt family member 10B)
- ZC3H4 (zinc finger CCCH-type containing 4)
- ZFHX4 (zinc finger homeobox 4)
- ZIC1 (Zic family zinc finger 1)
- ZIC4 (Zic family zinc finger 4)
